# BRD-K45043387

Organism: Homo sapiens
Source: Harmonizome dataset LINCS L1000 CMAP Chemical Perturbation Consensus Signatures
Set type: small molecule perturbation
Association: gene-small molecule associations by differential expression of gene following small molecule perturbation
Measurement: gene expression by L1000 assay

Increased expression (93):
RPL37A, KIAA0753, LHX6, ZNF280B, CHMP4A, LZTS1, TFAP4, PITPNB, PIMREG, NAGA, ADAM20, SHB, HTR5A, PRSS53, CD180, GALNT8, SYT2, NEK11, SCUBE3, PLK1, ITGAX, IL3RA, CHRNA3, ZC3H7B, PNLIPRP1,
GPRC5D, SPOP, ZNF384, KATNIP, UTP6, CD200, ZKSCAN3, PPFIA2, RAB6B, SSUH2, ACKR5, FGF23, APAF1, BEND5, STARD8, INO80D, VKORC1, SNF8, ATP2B3, LINC00652, UNC5C, ALDOA, ATG10, PMFBP1, CNDP2,
ZNF529, SNX27, GRIN1, CENPA, ZFHX4, CHST4, HMGXB3, ID4, KIF17, PDK1, POU5F1B, VENTX, FAM66D, MS4A5, OR10J1, GABRR2, EBF2, TNFRSF10B, L1TD1, SHTN1, ACIN1, DGKI, CEP85, SPIN2A, COL5A3,
PPIB, RPL6, NUDT11, NECAB2, CDK3, YWHAH-AS1, MAP3K19, EFR3B, FOXH1, SLC5A4, PROP1, SSX3, RASA3, EI24, DNAL4, SEPTIN2, ZSWIM1, ENTREP2

Decreased expression (55):
DUSP13B CAT PAQR5 KIF16B CDC20 ANK1 MYH6 MYH7 ADAMTS5 ME1 OPTN PFKM WWP1 KLF1 ZNF271P PIP5K1B HPRT1 GLCE PAX5 KCNH2 PDZD8 C1S MTNR1A CAMSAP2 BCL2L10
HSD17B10 RAB11FIP2 NDUFA3 TNNC1 GYPE CYP26B1 TNIP1 PCNA DENND1B MCUR1 GRM6 CA3 MFAP5 DST THNSL1 MT1X CST7 LRRC2 MSH6 RHOBTB1 CLIC5 CMKLR2 SMIM2 WBP4 HTATIP2
ITSN1 FBXO3 RRP12 CDK8 ABCA5
